# Huvec Shrna Knockdown Sencr GSE122490 1

Organism: Homo sapiens
Source: Enrichr library RNAseq Automatic GEO Signatures Human
Set type: genes differentially expressed between conditions of a GEO RNA-seq study

Up-regulated or higher (250):
RFT1, UBE2J1, MMP1, DLL4, FAM217B, AFF4, COL8A1, COPZ1, FAM107A, SRPX2, GLG1, CCL2, PTPRB, CACNA2D1, MMP11, GTF2I, ST8SIA4, CD55, CANX, ELAPOR2, TBCEL, TGFBR3, PCDH10, EMC1, PLOD2,
FYTTD1, CD46, LAMP1, PLVAP, TFEC, TNFRSF10C, PCYOX1, NRIP1, LAMC1, ZNF629, EMCN, RB1CC1, NRP2, TXNIP, CACUL1, MMRN2, TMX4, JAZF1, ANAPC13, EDEM3, TWSG1, RTN4, RSF1, APPL1, F2R,
LPCAT2, PHLDB2, MAN1A1, FLT1, MKRN1, LMAN1, NCOA6, ALDH1A1, SLIT2, ITGA5, SEMA3F, EDN1, NOMO2, CXCL1, NFE2L3, KDM5B, DENND11, VPS8, FKBP14, TNFRSF10B, ADGRA2, CDC50A, SELENOI, DDAH1, ARL6IP1,
ESM1, SDF4, ADAM9, GANAB, MOAP1, ZDHHC2, NUCB2, PREX2, NLGN4Y, SERPINE1, YPEL2, NAMPT, MRPL45, B4GALT1, NCSTN, NCOA2, PRUNE2, SPARC, ANTXR2, ITFG1, LBR, ERAP1, NID2, RBPJ, TRAM1,
CCNB2, MAN2A1, FNDC3B, ITGA2, KIAA2013, THBS1, PARP2, GNG12, CLIP1, SELE, HSP90B1, SERPINH1, DNAJC3, HSPA13, HEXB, BPNT2, SEL1L, CPD, IL13RA1, MCAM, RSL24D1, TM7SF3, CNTNAP3, JAG2, IKBIP,
FBN1, NRCAM, ATP1B1, WASF2, LAMA4, NRP1, EFNB2, F11R, FAT1, GOLIM4, GTF2IP4, COL5A2, NECTIN3, EFR3A, ANGPTL4, MRC2, CRIM1, SKIL, DCTN4, MFAP3, ICAM1, EOGT, PDIA4, C11orf58, P4HA1,
GCSH, GASK1B, CTSA, GDF15, BBX, PDIA6, HSDL1, CTSS, FTH1, SLC46A3, IL6ST, TRMT10A, MAFG, CLCN3, SERINC3, PECAM1, PON2, PRCP, EDIL3, NCOA3, TGFBR2, TM9SF3, CEMIP2, ABCA1, KCTD12,
CALU, FBN2, C1QTNF5, MMP16, VSIR, CCN2, ADAM10, PRNP, TSLIG3A, ANKRD13C, MAN1A2, SLC2A3, TFG, LIPG, SGMS2, EIF5A, PCYOX1L, LAMB1, MBNL2, ASPH, TMED10, ADAMTS18, IFITM2, SMIM11B, FLII,
CCN1, USP21, RPN2, ATP1A1, SSR1, MMRN1, FAM199X, TGOLN2, INHBA, CKAP4, PLOD1, FAM120AOS, EFCAB14, YES1, PPT1, RAB6A, RASSF3, GPAT3, LAMC2, CPE, PEA15, ERLEC1, MBTD1, HSPA5, OAT,
ITGAV, CALR, CXCL8, DIPK2B, ATF6, CCPG1, SARAF, SUSD5, SCAMP2, IGF2R, DNAJC10, COA3, PREPL, KATNAL1, CD109, ITGB1, HYOU1, SETD7, RAB8B, NT5E, ADGRG6, GNS, IFNAR1, PDIA3, TMEM245

Down-regulated or lower (250):
ACIN1, ACTB, ACTG1, ACTN1, ADK, AFMID, AK5, ALDH1A2, ANKRD13B, ANXA2, APEX1, APLN, ARHGAP17, ARHGAP21, ARHGAP22, ARHGAP27, ARHGAP28, ARHGEF3, ARMC6, ATG2A, AURKB, BAZ2A, BCAR1, BCL9, BIVM-ERCC5,
BRCA1, BUB1B, CACNB3, CAPN1, CAPN15, CAPN2, CARM1, CAV1, CCL15-CCL14, CCL23, CCNB1IP1, CCND1, CCNE2, CCNF, CDC25B, CDC42EP2, CDCA5, CDCP1, CFL1, CHST15, CLDN11, CLPB, CLU, CNN2, CNOT12,
COL27A1, CPSF1, CTDSPL, CUL4B, CYBC1, DDIT4L, DDX11, DENND4B, DHCR24, DIAPH1, DMTN, DNAH8, DOCK6, DYNLT5, E2F7, ELOVL1, EPHB6, ERRFI1, ESPL1, FANCA, FASN, FBL, FLNA, FRMD4A, FRY,
FUS, GABBR2, GAS2L3, GINS3, GLE1, GRK6, H2AX, HMGA2, HMGB2, HMOX1, HNRNPA1, HOXB5, HSD17B10, IGF2, IL6, IMPDH2, INF2, IQGAP3, ITPRID2, JPT1, KALRN, KANK2, KIF18B, KIF4A, KIFC1,
KIT, KLHDC3, KRT15, LGALS1, LIMK1, LLGL1, LMNB1, LMNB2, LPIN1, LRP3, LTB4R, LYPD1, MALL, MAMDC4, MAST2, MAZ, MCM2, MCM5, MCM7, MED16, MELK, MEX3A, MICAL2, MIDN, MKI67,
MLXIP, MPST, MTFP1, MTHFD1, MYD88, MYH9, MYO1D, MYRIP, NAV3, NBEAL2, NCAPH, NDRG1, NDRG4, NEURL1B, NHSL1, NOS3, NPAS2, NR2F1, NREP, NRG1, NRGN, NTM, P4HA3, PCDH17, PDE2A,
PEG10, PHB1, PHC2, PIEZO2, PLAT, PLCB3, PLD2, PLEKHG2, PLEKHM1, PLIN3, PNMA2, PNPLA6, PODXL, POLR2J2, PPIA, PPP1R15A, PPP1R18, PRC1, PRH1-PRR4, PRSS3, PTPN18, PXN, RAB3D, RBFOX2, RCC1,
RGCC, RGS4, RP11-423H2.1, RP11-552F3.12, RP11-651P23.4, RPL13A, RPL17-C18orf32, RPL18A, RPL6, RPLP0, RPS16, RPS2, RPS28, RPSA, RRM1, RUNX1, S100A10, S100A11, SCARA3, SCN5A, SGK1, SLC25A22, SLC29A1, SLC75A1, SLC7A1,
SLC7A8, SMARCC1, SMG5, SMIM11, SMURF2, SNX15, SOCS3, SPOCD1, SSH2, STAT6, STEAP3, SULT1A3, SYS1-DBNDD2, TACC3, TCF7L1, TCIRG1, TENT5A, TFPI2, THBD, TIPE3, TK1, TMCC3, TMEM158, TMEM250, TMSB10,
TNFSF18, TNRC18, TOMM34, TOP2A, TRBC2, TRIB1, TRIP13, TROAP, TSC22D4, TTLL12, TUBA1B, TUBA1C, TUBB3, TUBB4B, TWF2, UBA1, UBE2F-SCLY, URM1, VPS72, WEE1, WFS1, ZFP36L1, ZNF185, ZNF195, ZNF331

Study: GSE122490
